Set: Event Amplifies Evolutionary Vertebrates GSE69656 3
Species: Homo sapiens
Database: Enrichr library RNAseq Automatic GEO Signatures Human
Study: GSE69656
Set type: genes differentially expressed between conditions of a GEO RNA-seq study

Up-regulated or higher (250):
UAP1L1, LIF, HBA2, FRMPD2, NECTIN3, INA, GABRA5, PALM3, EPC2, ABHD4, PPM1D, FAM131B, IL3RA, CRABP1, MTCL3, PPFIA2, PTCHD1, MDN1, RP11-244E17.1, SYP, ACTBL2, APOE, CRMP1, KCNK10, PGR,
NOVA2, SKA3, RP9, PROX1, HSPB8, KRT222, AEN, TUBB3, N4BP2, DNAH17, SLC24A2, CKMT1A, SLC35G2, CHGB, CNTF, CRIP2, ACTA2, DNER, ADPRHL1, KIAA0408, DNAH10, CELF3, TRIM67, SH2D3C, DUSP1,
DYNC1H1, FAT4, UNC13A, PHYHIPL, RP11-762I7.5, FADS1, BICDL1, KIF5C, HR, CRABP2, PROZ, MSX2, L1CAM, IQCN, KCNJ8, INPP5D, TOMM34, RUBCNL, TTC9B, SYTL5, PTGFR, SARM1, ZNF286B, DGKI, KCNA2,
CARMIL3, MRPL1, LIN9, AIMP2, ZCCHC10, LYPD1, RGS17, RP3-481A17.1, NOTCH3, SLC3A2, PTPRO, TSSC2, SYT14, TCHH, AOC2, NRXN2, CHORDC1, SDE2, GLS2, MAP3K12, PPP1R18, EEF1A2, AC011330.5, IFRD1, KAT5,
SCN3B, ANKRD1, UBR4, LRRC49, SLC4A8, AJUBA, STX1B, CEMIP, SLC6A17, CKMT1B, VSTM2B, TNFRSF12A, RAB3C, SYT11, BMERB1, MAPK8IP2, TMEM200A, NFKBIB, SLC24A4, CUX2, GDAP1L1, NMNAT2, CAMKV, CABP7, GRIN2C,
CA2, ADCYAP1R1, GRIK3, DUSP26, ARL2-SNX15, KLHL2, SNCB, C12orf57, JMJD6, UBE2QL1, COL12A1, HSP90AA1, BSN, TMEM132B, WFIKKN1, PHF21B, NFASC, XPC, SEC61A2, CSDC2, KMT2A, FLNA, SPCS2P4, ATF3, PIANP,
CYP1A1, AMER2, TSC22D3, DPYSL4, SCG3, TMEFF2, AL135791.1, OVGP1, STMN4, TMEM145, SCAMP5, NSRP1, MCAM, AOC3, B3GALT5, MMP2, TCEAL7, ZDHHC22, ZMAT3, STMN3, EMILIN2, SCN4B, CD34, PTPRN, NELL1,
SYNGR3, PHLDA3, LSAMP, OR7E12P, GPR158, PCSK1, CELSR3, RP1-172N19.1, CPLX2, XKR7, DAB1, ARNT2, DISP2, HBA1, SYT2, STXBP5L, XRCC6P1, AP000769.1, PPP1R15A, CCKBR, RAB39B, COL5A3, PAX5, CCNA1, GAP43,
DRAXIN, UPF3B, HAL, PPP4R3A, VAT1L, RP3-403A15.5, CLVS2, CHGA, HBB, NPPB, SPAG1, AMOTL2, NECTIN4, CGA, COL20A1, CYP27B1, BEX1, PRAF2, CEND1, SYT6, CCAR1, CCN3, RAPGEF3, NKX1-2, FAIM2,
NAP1L3, GRIP2, STAG1, VGF, LSMEM1, PTBP1, AP3B2, KRT17, DRC5, ABCG2, CARMIL2, ESRRB, HHIP, EDA2R, COIL, DRD2, SYN1, MUC16, E2F7, CDKN1A, MIGA1, TRIM71, CPNE4, CPLX1, MAP1A

Down-regulated or lower (250):
STARD3NL, LRRC20, CTD-3214H19.16, TIMP3, EEF2K, BACE2, FITM2, GNAL, GLB1L, MIR1915HG, APP, PBXIP1, ACY1, GYS1, LIMK1, FAAP100, PIEZO2, COL4A1, ERGIC1, TMTC2, KCNS3, KREMEN1, ITGA6, SSR4P1, CSPG5,
MFN1, WNT3, TYSND1, MT-ND5, TMT1B, COL14A1, TMEM231, CH507-9B2.5, SLC25A23, ZCCHC9, TSPAN12, CPS1, MT-ND2, PGPEP1, LRRC23, LRRC3, TMX4, GM2A, VAV1, C5orf15, TMEM164, RAB17, OLFML2A, HOGA1, TGFBR3,
HOXA13, ATP5PF, GPC4, DNHD1, MT-CYB, CD109, HIBADH, MTRNR2L12, ATRAID, CSE1L, ACSM3, ADAMTS1, BST2, COL6A1, LTBP2, LAMTOR5, CCDC92, IGFBPL1, CERS4, GDF11, ZNF514, EMILIN3, SORBS2, MT-CO3, ICMT,
HTRA3, OTUB2, MTRNR2L1, PCYOX1L, CDON, MT-ND1, SLC6A6, METTL9, GALNT6, FHAD1, PHKA2, TMEM219, TENM1, LIPT2, COL4A5, PBX3, HAGH, EPDR1, NKAIN2, SIX2, CPLANE2, C6orf120, SMIM10L2B, CTSB, M6PR,
KLHL36, NFIX, FZD4, KCTD19, SLIT2, CD99L2, ISM1, PAPLN, CBS, MMP15, MAZ, IGFBP7, RARB, MT-ATP6, MT-ND6, GPC3, ATRN, MT-ATP8, MESD, FHL2, LEPROT, HSD17B8, SMIM10L2A, SELENOP, TEAD2,
OPN3, GLCE, LMLN, SLC7A3, IL17D, FSTL1, MMAB, MT-CO1, AARS1, SULT1C2, TANC1, FBXL16, PLBD2, SEPHS2, RAB3D, B4GALT6, ERLIN2, ERO1A, LAMA4, TAL1, KCNG1, CTSZ, KLHL14, DESI1, CATSPER2,
PLA2G12A, PDGFC, RNF128, P2RX7, BMPR2, SELENBP1, ECHDC3, PLCG2, VAMP3, LTBP1, ZNF558, MRPL36, COL4A6, PCDH7, PLAC1, SDF2L1, FREM1, EMP2, GNG7, ITGB1, SOX4, SMOC1, NUDT18, SLC13A4, TIAM1,
UXS1, RBFA, H6PD, GK, MR1, EXTL3, POU3F3, PARK7, MBTPS1, TTN, SULT1A1, CHMP6, OXLD1, MAP2K6, MID1, TENM3, TCTN1, ZNF91, MT-CO2, KLRG1, PRSS12, AHCYL2, TMTC4, NCKAP1L, SLC2A12,
HGSNAT, ASB13, BOLA3, RCC2, CPVL, CH507-9B2.3, LDHD, WNT5B, C12orf75, ITGA9, THBS4, CGREF1, HOXB13, MEX3D, OR7E38P, TMEM141, ANTXR2, KCTD12, CDIPT, ZNF738, TMEM8B, AMOT, UBL5, ZNF664, TRIB2,
ZNF257, TMEM50A, PTBP2, ARSG, ITGA2, CDS2, PFN2, SNTA1, R3HDM2, SPATA31H1, SOX9, AC009133.22, SRP9P1, PCDH19, ATP6V1E2, C11orf96, CTB-52I2.4, TMEM256, PSKH1, LYRM9, MPND, CRIPT, MTATP6P1, PET117, ENDOD1
